Organism: Rattus norvegicus
Source: Enrichr library DrugMatrix
Set type: genes differentially expressed in rat or human cells and tissues after a compound
Resource: https://ntp.niehs.nih.gov/drugmatrix/

Up-regulated or higher (309):
Ppcs, Khk, Agt, Nipsnap1, Psmb10, Depp1, Acat1, Yipf5, Isyna1, Apoa2, Acad8, Klf9, Macrod1, Hadh, Parl, Gstm1, Gsta3, Acadl, Hrg, Akr1d1, Bet1, Prdx1, Kynu, Gc, Decr1, Klf6,
Rpl12, Selenof, Cfi, Selenop, Akr1c14, Pnrc1, Nudt21, Mpc1, Naxd, Hspe1, Mbl1, Orm1, Uqcrh, Gldc, Bckdk, Sec11a, Mtarc2, Uggt1, Suclg1, Ephx1, Cib2, Slc25a20, Fads1, Hspb8, Fbp1,
Atp5mc2, Dynll2, Nr1h4, Rraga, C18h18orf32, Kcna2, Abcb6, C3, Pttg1ip, Csnk1d, Rps6, Pck1, Sar1b, Slc31a1, Pfdn1, Lurap1l, Cebpd, Txn1, Psma2, Crem, Rpsa, Sec22b, Rpl39, Hadhb, Ssr3,
C9, Mrpl9, Dpys, Rab5if, Per1, Rcl1, Cdc42, Cp, Btg2, Mif, Canx, Atp1b1, Use1, Npm1, Cops9, Dram2, Plg, Plekhf1, Tarbp2, Pdia4, Eif5, Psmb2, Otc, Tsku, Atp5pb,
Sdf2l1, Lias, Rps20, Mrps12, Pgrmc1, Zfp260, Enc1, C1qb, Stradb, Slc25a3, Ndufb8, Rps19, Ugdh, Bsg, Cept1, Timm23, Psmc5, Ndufs7, C1qbp, Rps5, Retreg1, Serp1, Sec11c, Idh3g, Acsl1,
Srsf5, C4bpa, Cldn3, C5l1, Acsl4, Gdf15, Ppp1r3c, Mrps23, Hacd2, Rps7-ps20, Gadd45a, Tmem256, Tpm4, Slc38a2, Cd302, Fh, Hmgb1, Cope, RGD1561181, Pyroxd2, Il6r, Nr1i2, RGD1564906, Pabir1, Copa,
Nedd8, Rab38, Acta2, Slc25a33, Akap4, Acaa1b, Arl8b, Tmed2, Selenow, Acaca, Hmox1, Ctsc, Psma6, Psme1, Mrpl16, Slc2a2, Ebpl, S100a9, S100a16, C4bpb, Ifrd1, Nupr1, Rdh16, Arf5, Dlat,
Pccb, HSD3B, Ctsd, Rpl10a, Fam111a, Ran, Dnpep, Etf1, Psma1, Tm4sf4, Rps10, Col18a1, Thada, Sccpdh, Ccl22, Tfrc, Psmb7, Tsc22d3, Dstn, Acaa2, Tnfrsf9, Zfp354a, Tram1, Serpina3n, Emc3,
Icam1, Rpl10, Tspan12, Pdcd6, Cycs, Rpl32, Acsm2, Atf3, Ddc, Rheb, Cbr4, Uso1, Babam2, Nudt4, Serpina10, Dhtkd1, P4hb, Zfp36, Hnrnpa1, Fgf9, Hao2, Cyp2c22, C1qc, Adamts1, Apoc1,
Crot, Bkgd, Gmppa, Ndufb11, Cd63, Pdia3, Mrps28, Atp5f1c, Slc25a25, Sephs2, Ethe1, Ldha, Vmp1, Herpud1, Ppp2r1b, Retsat, Ssr2, Rps11, Eif3g, Mtch2, Gsta2, Cpq, Pgk1, CES5, H1f0,
Erp29, Pbld1, Ivns1abp, Golga7, Rnf8, Slc22a1, Fmo3, Echs1, Sult1b1, Slc27a2, Il1rap, Mfsd2a, Psmb4, Tat, Vps29, Cmpk1, Ldhal1, Ap2m1, Gamt, Gck, Mrpl17, Atp5mc3, Rps3a, Stat3, Phb2,
Ugt2b15, Fkbp11, Cdkn1a, Zfp638, Tmed9, Upb1, LOC302085, Usp5, Hoga1, Csad, Cebpa, Cfap20, Maob, Jun, Polg2, Sds, Grpel1, G3bp2, Lrp11, Clec4f, Tob2, Ube2b, Trappc6a, Rab11a, Rpl35a,
Rack1, Rpp14, Slc37a4, Gstt3, Rnf139, Hp, Pnpla2, Zfp189

Down-regulated or lower (291):
Abcb11, Abhd2, Acadm, Acads, Acly, Acox1, Acox2, Acp2, Acss2, Acy1, Adh1c, Adhfe1, Adi1, Adora3, Adtrp, Agpat2, Alad, Aldh3a2, Amacr, Amfr, Ang, Ankrd46, Aox1, Apcs, Apoa1,
Apoa5, Apoe, Arl6ip5, Asgr1, Atp5f1a, Avpr1a, Azgp1, Baat, Bag3, Bckdhb, Btf3, C1h19orf12, C1qa, C2, C9h2orf69, Ca3, Carhsp1, Cavin3, Cbs, Ccdc126, Ccdc80, Ccl6, Cd74, Cdc50a, Cdc5l,
Cdh1, Cdipt, Cdo1, Cdv3l1, Ces1c, Chchd3, Chmp5, Churc1, Cisd1, Cisd3, Clp1, Cmtr1, Comt, Cox5a, Cox7b, Cpb2, Creg1, Ctdsp1, Cth, Cxcl12, Cxxc5, Cyp1a2, Cyp2c11, Cyp2c6, Cyp2e1,
Cyp2f4, Cyp3a18, Cyp3a23-3a1, Cyp4f6, Cyp51, Cyp7a1, Dcxr, Dgat2, Dhrs3, Diaph1, Dnajc9, Dpp4, Dpyd, Dynlt3, Ebp, Eci3, Eef2, Ei24, Enpep, Ephx2, Esd, F10, Fabp1, Fabp7, Fasn,
Fbxo9, Fcgrt, Fdft1, Fetub, Fgb, Fmo5, Foxa2, Ftcd, Fth1, G0s2, G6pc1, Gabarap, Gbe1, Gclc, Glod5, Glul, Gne, Gnmt, Gnpnat1, Grhpr, Gsap, Gspt1, Gucy1b2, Hacl1, Helz2,
Hexa, Hmga2, Hmgcs1, Hmgn1, Hnrnpm, Hsd17b6, Hspa8, Id3, Idi1, Ifngr1, Inhbe, Inmt, Insig2, Ip6k1, Isca2, Itih3, Itih4, Ivd, Kank1, Pnp, Lamp1, Lamtor2, Lamtor4, Lipc, Lmbrd1,
LOC120101643, LOC685548, Lrp1, Ltap1, Luc7l2, Lypla2, Macroh2a1, Map2k5, Mgat3, Mgat4b, Mgst1, Mogs, Mpnd, Mrfap1, Mrps33, Msmo1, Mtarc1, Mvd, Napa, Ndufa3, Ndufb10, Ndufb7, Nfe2l2, Nfib, Ninj1,
Nit2, Nlgn2, Nme1, Nomo1, Npc2, Nr1h3, Nrep, Nsdhl, Nudt16, Oaf, Os9, Osgin1, Pacc1, Pah, Papss2, Pdia5, Pecr, Pex5, Pigr, Plekhb1, Pon1, Pon2, Popdc2, Ppa1, Ppdpf,
Prdx4, Prelid1, Prkd3, Proc, Prodh1, Prph, Psme2, Psme4, Pts, Pxmp2, Rab29, Rad23b, Rarres2, Rbbp7, Rbis, Rbm39, Rbp1, Rdh11, Rdh7, Reln, RGD1309362, RGD1565157, Rnase4, Rnaset2, Rnf128,
Rnls, Rpl6, Rps17, Rps8, Sc5d, Scp2, Sdc2, Sdf4, Selenbp1, Serpina11, Serpina3c, Serpina3m, Serpind1, Serping1, Sert1, Sigmar1, Slc19a2, Slc25a30, Slc46a1, Slco2b1, Smad5, Smim14, Smpd1, Snrnp25, Snw1,
Sod1, Sparc, Spp2, Sptbn1, Srd5a1, Srsf11, Stac3, Stard10, Stmn1, Sts, Sult1a1, Sult1e1, Sult2a1, Sypl1, Tacr1, Tbca, Tfam, Tgm2, Tm9sf2, Tmem150a, Tmem176a, Tpcn1, Tpt1, Trpm7, Tst,
Ttc13, Ttn, Ubl3, Ugp2, Urah, Urod, Vdac3, Vegfa, Vkorc1, Vtn, Wbp1l, Wsb2, Xpo7, Ybx1, Zfhx4, Zfp36l1

Gene set: Methylparaben-1500 mg/kg in CMC-Rat-Liver-3d
